# Engineering Directs Vascularization Multilineage GSE159491 1

Organism: Homo sapiens
Source: Enrichr library RNAseq Automatic GEO Signatures Human
Set type: genes differentially expressed between conditions of a GEO RNA-seq study

Up-regulated or higher (250):
A1CF, ABCG1, ADAMTS6, ADGRG1, ADGRL4, AGT, AHR, AJUBA, AKR1C3, ALB, ALDH4A1, ALDH8A1, AMBP, ANGPTL3, ANGPTL8, ANTXR2, ANXA13, AOX1, APOL3, APOL6, ASGR1, ASGR2, ASS1, ATF5, BAAT,
BST2, BTG1, BTN3A1, BTN3A2, C1R, C2, C3, C4B_2, C5, CA2, CA3, CASP4, CAT, CBX4, CCDC9B, CCL20, CD68, CD82, CEBPA, CER1, CERCAM, CFH, CKAP4, CLDN1, CLGN,
CMPK2, COMT, CP, CPHL1P, CXCL1, CXCL6, CXCL8, CYFIP2, CYP2C18, CYP2J2, CYP4V2, DCDC2, DDIT4, DDX60, DEPP1, DGAT2, DIPK2A, DNAJC22, E2F7, ECSCR, EDNRB, EGFL7, EHF, ENO3, ENPP1,
ENPP2, ENTPD5, EPS8L3, ERAP1, ERBB3, ESM1, ETFB, ETV1, FABP1, FBXO8, FGFR2, FGFR3, FRY, FUT4, G0S2, GAA, GABRE, GBP1, GBP2, GC, GCOM1, GDF15, GJB1, GK, GLCE,
GMNN, GNAI1, GPAM, GTPBP2, H1-0, HABP2, HAMP, HGD, HHEX, HIP1, HLA-A, HLA-B, HLA-E, HP, HS3ST3B1, HSD17B2, HYAL1, IFI16, IFI27, IFI30, IFI44, IFI44L, IFIH1, IFIT1, IFIT3,
IFITM2, IFITM3, IGF2, IGFBP1, IGFBP3, IL23A, INHBE, IP6K3, IRF2BPL, ITIH2, JAG1, JUNB, KCTD17, KLB, KRT17, KRT23, L1TD1, LCA5, LGALS3BP, LOXL4, LRG1, LRP5, LURAP1L, MAGT1, MAN1A1,
MAP2, MASP1, MFAP2, MID1IP1, MMP19, MOCOS, MTTP, MYCT1, NEBL, NHERF2, NR5A2, NTS, OAS2, OASL, ORM1, ORM2, PAH, PAQR8, PARP10, PARP12, PCSK9, PDGFRB, PDIA4, PDZK1, PECAM1,
PECR, PELI2, PKHD1, PLA2G12B, PLD3, PLEKHA4, PLOD2, PNMA2, POF1B, PPP1R3C, PROX1, PRSS1, PRSS2, PSIP1, PTAFR, RAPGEF5, RASSF9, RBCK1, RDH10, RNF213, RSAD2, S100P, SAMD9, SAMD9L, SCPEP1,
SDC2, SERPINA5, SERPING1, SH2B3, SHFL, SLC16A12, SLC22A15, SLC22A9, SLC37A4, SLC38A3, SLC43A1, SLC43A3, SLC7A2, SLC7A5, SLFN5, SLPI, SNTB1, SORL1, SOX6, SPOCK2, SPP1, STAT1, STOM, TACSTD2, TAT,
TBC1D8, TCP11L2, TESC, TMEM130, TMEM176A, TMEM176B, TMEM45B, TMPRSS6, TNFAIP2, TNFRSF11B, TNNC1, TP53INP1, TRIB3, TRPV4, TST, TUBA4A, TYMP, UBALD2, UGT2B4, UNC5B, UPK1B, WDR72, WDR91, XAF1, ZNF618

Down-regulated or lower (250):
GASK1B, LRRN1, ERVMER34-1, TPM2, ACTG1, MLLT11, EGLN3, CFTR, PRRG1, DSTN, OSMR, SH3RF2, RASL11B, PDLIM1, LRP2, DNAJC15, MATN3, SH3BP5, GPRC5B, SPRING1, ATP13A3, PIP5K1B, TNFRSF21, RIPOR2, SQSTM1,
FRZB, NFE2L3, PRSS23, ADM, SERPINB6, PARM1, SOCS2, TSPAN13, EDIL3, CDH17, TRIM16L, OVOL2, ITGA2, DCBLD1, YTHDF1, ABCG2, TSPAN5, CDKN2B, CTSV, PRR13, IFNGR1, CD200, ACTC1, SUCO, PGCKA1,
SLC15A2, TRIML2, CPA2, S100A10, CTNNAL1, CXCL16, USP53, GPRC5A, SMS, SLC2A3, CNN3, TGFB2, S100A13, CSRP1, CSRP2, GULP1, PFKP, UNC13C, PWWP3B, COL12A1, AKAP19, F3, CRABP2, DEGS1, ST6GALNAC1,
KRAS, RNASE1, NPPB, S100A11, PROCR, STXBP6, GJA1, IL1A, ACTG2, ABRACL, ANXA6, RESF1, F2RL1, BEND7, ERVV-2, LIFR, KITLG, SLC1A1, SLC7A7, CD55, LRRC1, MYL6, NLRP7, STX3, ACTA1,
SH3GL3, CNN1, MYL7, RAB5IF, NKAIN4, HACD1, CCNE1, QPCT, HSPB8, ENO2, RALB, C12orf75, MAN2A1, OXTR, EXPH5, ST6GALNAC2, ALDH1B1, ODAPH, TMEM144, SLCO2A1, TSPAN2, ROR1, NABP1, TNFAIP8, CCND2,
CPPED1, SETD7, GSTP1, TUFT1, RHOBTB3, SLC35F2, NEU1, SBSPON, GLIPR1, MAMDC2, NPC2, TMEM98, FAM177A1, MYL9, AK4, IL32, MYL4, WASF3, CAPN6, ACTB, TAGLN, CDC42EP3, TSPAN14, EDN1, TAGLN2,
STAM, TRIM16, GARIN1B, C1GALT1, CST1, RHOC, SPHKAP, SPARC, SCN9A, ATP1B3, CLDN6, GLIPR2, SC5D, HIGD1A, MFAP5, BNIP5, REXO2, TUBB3, CELF2, PROM1, UBE2J1, TFPI2, RAB6B, PEA15, BAG2,
SH3GLB1, RASSF1, PLAAT3, DPYSL3, ARHGAP10, ANKRD1, ERVV-1, HMOX1, GCNT2, SYTL5, ZNF90, CLTA, LAMA1, OCIAD2, FUT8, COTL1, MPZL1, FLRT3, MMP24, C19orf33, MYOF, GNG12, ANXA3, DDAH1, SLC16A4,
SLC16A1, FHL2, CST2, ATP2C1, NBDY, RGS5, LOX, TPM1, SLC2A1, SLC1A3, ERI1, KEL, GCNT4, ENC1, ELOVL7, ZNF462, STK17B, NOSTRIN, PSTPIP2, SYTL2, STK38L, CLIC4, MYOZ2, EMILIN2, LCP1,
JPT1, CAPN2, AL078584.1, SELENOP, SLC20A1, FSTL1, CDH3, OLR1, ATP6V1D, AZIN1, ANXA1, VLDLR, LUM, CTPS1, PDLIM3, TPK1, OTOGL, OGFRL1, MOSPD1, P2RY1, KCNJ16, GPX4, S100A6, PARD6B, CUBN

Study: GSE159491
